Gene list: Fumaric acid_NCI-H23
Species: Homo sapiens
Database: Harmonizome dataset Tahoe Therapeutics Tahoe 100M Perturbation Atlas
Description: Fumaric acid perturbation in NCI-H23 cell line (Tahoe Therapeutics)
Set type: drug perturbation
Association: gene-drug perturbation associations by differential expression of gene following drug perturbation
Measurement: gene expression by RNA-seq

Increased expression (100):
HSP90AB1, EEF2, KDM3A, TXNRD1, OGA, KRT18, HNRNPA2B1, ERRFI1, STAT1, YBX3, PRKDC, PLEC, CAMTA1, HSPA8, TRIO, HSPA5, ADAR, NONO, MYH9, YWHAZ, HNRNPA1, SNRNP200, POLR2A, PGK1, HNRNPU,
PPP6R3, CALM2, LOC112694756, CTTN, GRAMD1B, RPL3, EEF1A1, YBX1, TPM3, DYNC1H1, CSDE1, RBM39, MDM2, NCAPD2, EIF4B, NPM1, PER1, ADAM17, XPO1, RLIM, UBR4, FUS, IGF1R, CNBP, DDX5,
RTN4, CEP192, HNRNPA3, RRM2, KRT8, RAD21, PHIP, H1-0, NUMA1, DIDO1, MYL12B, IQGAP3, YWHAE, PTPN11, RPL4, DDX39B, USP22, KPNB1, CEP250, MKI67, HNRNPH1, DENR, HNRNPD, KCMF1, SRRM2,
APP, MARCHF6, SEPTIN2, OGT, SET, FKBP4, SEMA4B, NUFIP2, CAP1, MORF4L2, MATR3, RBM33, SF3B1, UBC, SUN1, GNAI3, CAPZA1, USP9X, MARCHF4, ARID1A, BZW1, ARPC2, ANXA5, CAPRIN1, RPL37

Decreased expression (100):
- ITPR2 (inositol 1,4,5-trisphosphate receptor type 2)
- RAD51B (RAD51 paralog B)
- GAPDH (glyceraldehyde-3-phosphate dehydrogenase)
- ZCCHC7 (zinc finger CCHC-type containing 7)
- MTHFD1L (methylenetetrahydrofolate dehydrogenase (NADP+ dependent) 1 like)
- AFF3 (ALF transcription elongation factor 3)
- EGFR (epidermal growth factor receptor)
- ZBTB20 (zinc finger and BTB domain containing 20)
- TANC2 (tetratricopeptide repeat, ankyrin repeat and coiled-coil containing 2)
- EIF4G3 (eukaryotic translation initiation factor 4 gamma 3)
- EGR1 (early growth response 1)
- HMGA2 (high mobility group AT-hook 2)
- AKAP12 (A-kinase anchoring protein 12)
- POTEF (POTE ankyrin domain family member F)
- ASH1L (ASH1 like histone lysine methyltransferase)
- BPTF (bromodomain PHD finger transcription factor)
- PRH1 (proline rich protein HaeIII subfamily 1)
- ERO1A (endoplasmic reticulum oxidoreductase 1 alpha)
- ATXN1 (ataxin 1)
- RIMS2 (regulating synaptic membrane exocytosis 2)
- SHANK2 (SH3 and multiple ankyrin repeat domains 2)
- IMMP2L (inner mitochondrial membrane peptidase subunit 2)
- KCNMA1 (potassium calcium-activated channel subfamily M alpha 1)
- GBE1 (1,4-alpha-glucan branching enzyme 1)
- USP34 (ubiquitin specific peptidase 34)
- SCD (stearoyl-CoA desaturase)
- AEBP2 (AE binding protein 2)
- NF1 (neurofibromin 1)
- PDE10A (phosphodiesterase 10A)
- INTS6 (integrator complex subunit 6)
- NABP1 (nucleic acid binding protein 1)
- MAP4 (microtubule associated protein 4)
- ATRX (ATRX chromatin remodeler)
- RABGAP1L (RAB GTPase activating protein 1 like)
- WNT2B (Wnt family member 2B)
- SUPT3H (SPT3 homolog, SAGA and STAGA complex component)
- THSD4 (thrombospondin type 1 domain containing 4)
- MCL1 (MCL1 apoptosis regulator, BCL2 family member)
- TBC1D5 (TBC1 domain family member 5)
- DNAH14 (dynein axonemal heavy chain 14)
- SHC1 (SHC adaptor protein 1)
- MBD5 (methyl-CpG binding domain protein 5)
- N4BP2L2 (NEDD4 binding protein 2 like 2)
- AKAP9 (A-kinase anchoring protein 9)
- PHLDA1 (pleckstrin homology like domain family A member 1)
- WDR70 (WD repeat domain 70)
- NBEAL1 (neurobeachin like 1)
- ZNF638 (zinc finger protein 638)
- GOLGB1 (golgin B1)
- EXOC4 (exocyst complex component 4)
- DOCK5 (dedicator of cytokinesis 5)
- PATJ (PATJ crumbs cell polarity complex component)
- CACNA2D1 (calcium voltage-gated channel auxiliary subunit alpha2delta 1)
- TAS2R14 (taste 2 receptor member 14)
- MDGA2 (MAM domain containing glycosylphosphatidylinositol anchor 2)
- AGAP1 (ArfGAP with GTPase domain, ankyrin repeat and PH domain 1)
- KCNQ5 (potassium voltage-gated channel subfamily Q member 5)
- WDPCP (WD repeat containing planar cell polarity effector)
- UGGT2 (UDP-glucose glycoprotein glucosyltransferase 2)
- ERC1 (ELKS/RAB6-interacting/CAST family member 1)
- RYR3 (ryanodine receptor 3)
- LRPPRC (leucine rich pentatricopeptide repeat containing)
- FTL (ferritin light chain)
- CCNL1 (cyclin L1)
- MSRB3 (methionine sulfoxide reductase B3)
- CLIP1 (CAP-Gly domain containing linker protein 1)
- PDE4D (phosphodiesterase 4D)
- PTK2 (protein tyrosine kinase 2)
- DIAPH2 (diaphanous related formin 2)
- PITPNC1 (phosphatidylinositol transfer protein cytoplasmic 1)
- SLC38A2 (solute carrier family 38 member 2)
- PHF14 (PHD finger protein 14)
- PDLIM5 (PDZ and LIM domain 5)
- HSP90B1 (heat shock protein 90 beta family member 1)
- CUX1 (cut like homeobox 1)
- EHBP1 (EH domain binding protein 1)
- HMGA1 (high mobility group AT-hook 1)
- TAPBP (TAP binding protein)
- HNRNPC (heterogeneous nuclear ribonucleoprotein C)
- GPATCH2L (G-patch domain containing 2 like)
- ASCC3 (activating signal cointegrator 1 complex subunit 3)
- BABAM2 (BRISC and BRCA1 A complex member 2)
- THADA (THADA armadillo repeat containing)
- TPM2 (tropomyosin 2)
- GPHN (gephyrin)
- BBS9 (Bardet-Biedl syndrome 9)
- HDAC8 (histone deacetylase 8)
- ZMYM4 (zinc finger MYM-type containing 4)
- SVIL (supervillin)
- ARB2A (ARB2 cotranscriptional regulator A)
- ATM (ATM serine/threonine kinase)
- OSMR (oncostatin M receptor)
- VPS13B (vacuolar protein sorting 13 homolog B)
- DST (dystonin)
- LRBA (LPS responsive beige-like anchor protein)
- NLGN1 (neuroligin 1)
- SFPQ (splicing factor proline and glutamine rich)
- PCF11 (PCF11 cleavage and polyadenylation factor subunit)
- RALGAPA1 (Ral GTPase activating protein catalytic subunit alpha 1)
- ASAP1 (ArfGAP with SH3 domain, ankyrin repeat and PH domain 1)
